# CPC013 HA1E 6H-BRD-K18163752-10.0

Organism: Homo sapiens
Source: Enrichr library LINCS L1000 Chem Pert
Set type: genes differentially expressed after treatment with a drug or compound
Resource: https://clue.io/

Up-regulated or higher (72):
AAMDC, ABI2, ADAM10, ADCY2, ADH5, ALDOB, ALG12, ANAPC5, AP2S1, ARID4A, ARID5A, ASMTL, ASRGL1, BAZ2A, C2CD5, C5, CA4, CAT, CBLL1, CCDC144A, CCL25, CCND2, CCR9, CD40, CDHR1,
CEP97, CNOT7, COL19A1, COL8A2, COQ8A, CPD, CRTC1, CYP2J2, CYP2W1, DICER1, DPYSL3, DTL, ECD, EDA, EDEM2, EDRF1, ERLIN1, ESR1, FBXL12, GRID2, HSP90B1, ILK, ITFG2, JUN, KDM4B,
KXD1, MEIS3P1, MELK, MNAT1, NBR1, NCAPD2, NCR3, NOP14-AS1, NR0B1, NRG1, PLS1, PRDM16, PTK2B, RBM15B, RFC2, SNCA, STXBP2, SYNGR3, UBE2C, UBQLN2, ZNF821, ZNF83

Down-regulated or lower (28):
- CDC14A (cell division cycle 14A)
- ANKRA2 (ankyrin repeat family A member 2)
- AOX1 (aldehyde oxidase 1)
- ERLIN1 (ER lipid raft associated 1)
- EVPL (envoplakin)
- ARPC2 (actin related protein 2/3 complex subunit 2)
- SYNRG (synergin gamma)
- NUS1P3 (NUS1 pseudogene 3)
- HPCAL4 (hippocalcin like 4)
- NALF2 (NALCN channel auxiliary factor 2)
- CLEC1B (C-type lectin domain family 1 member B)
- P2RY2 (purinergic receptor P2Y2)
- HLA-DRA (major histocompatibility complex, class II, DR alpha)
- MAPKAPK2 (MAPK activated protein kinase 2)
- ASPH (aspartate beta-hydroxylase)
- FAM120A (family with sequence similarity 120 member A)
- RASGRF1 (Ras protein specific guanine nucleotide releasing factor 1)
- ALDOA (aldolase, fructose-bisphosphate A)
- RECK (reversion inducing cysteine rich protein with kazal motifs)
- PKLR (pyruvate kinase L/R)
- GNAT1 (G protein subunit alpha transducin 1)
- CACNA1I (calcium voltage-gated channel subunit alpha1 I)
- TUBB6 (tubulin beta 6 class V)
- COPE (coat protein complex I subunit epsilon)
- YRDC (yrdC N6-threonylcarbamoyltransferase domain containing)
- CHRNG (cholinergic receptor nicotinic gamma subunit)
- DYRK1B (dual specificity tyrosine phosphorylation regulated kinase 1B)
- HOXB8 (homeobox B8)
